Mouse Brain Stem Motor Neuron Markers PMID19013282
Homo sapiens, Enrichr library HDSigDB Human 2021

Study: PMID:19013282
Set type: gene signatures collected for Huntington's disease research
Resource: https://www.hdinhd.org/

Genes (1144):
AAMDC, AARD, ABCB8, ABCB9, ABCC3, ABHD17A, ABT1, ACBD4, ACBD7, ACHE, ACP1, ACYP2, ADAM15, ADAM19, ADAM8, ADAT1, ADCK2, ADCY2, ADGRA1, ADIPOR1, AEN, AGAP3, AHNAK2, AIP, AK1,
AK3, ALG14, ALG3, ALG9, AMHR2, AMN1, AMZ2, ANAPC10, ANAPC11, ANKRD11, ANKRD33, ANKRD35, ANKRD6, ANTKMT, ANXA10, ANXA2, ANXA2P2, ANXA4, ANXA7, AP1S1, AP2S1, AP3S2, APOO, APRT, APTX,
ARAF, ARF5, ARHGAP15, ARHGAP36, ARHGAP9, ARHGDIG, ARL16, ARL2, ARL4C, ARMC8, ARMCX2, ARMCX3, ARMCX6, ARPC5L, ASB13, ASB8, ASNSD1, ATG12, ATG5, ATG9A, ATG9B, ATOX1, ATP1A1, ATP5F1D, ATP5IF1,
ATP5MC1, ATP5MF, ATP5MG, ATP5MGL, ATP5MJ, ATP6V1F, ATP6V1G1, ATP8B2, ATP8B3, ATPAF1, AUH, AUP1, AVPI1, B4GALT3, B4GALT6, BACE2, BAG2, BAG3, BAG4, BAMBI, BATF3, BBLN, BEAN1, BECN1, BEND7,
BICD1, BIRC5, BLVRB, BMPER, BOD1, BOD1L2, BOK, BOLA1, BRK1, BSCL2, BTF3L4, BYSL, C1QTNF12, CA7, CACNA1H, CACNA2D3, CACNB1, CADM3, CALCA, CALHM5, CALM1, CALM2, CALM3, CALN1, CAPN1,
CAPNS1, CAPNS2, CARD19, CBX1, CBX8, CCDC107, CCDC122, CCDC184, CCDC28A, CCDC74A, CCDC74B, CCDC91, CCDC92, CCL17, CCNC, CCNQ, CD151, CD164L2, CD24, CD320, CD40, CD55, CD59, CDA, CDADC1,
CDC34, CDC50A, CDH22, CDIP1, CDK5, CDK5R2, CDK9, CDKN2A, CDKN2B, CDKN3, CDPF1, CDR2, CDR2L, CEBPB, CEBPZOS, CELA1, CENPA, CENPL, CENPM, CENPW, CEP68, CEP83, CERS4, CETN4P, CGREF1,
CHAC1, CHCHD1, CHCHD3, CHCHD5, CHCHD6, CHCHD7, CHID1, CHMP2B, CHMP3, CHODL, CHP1, CHRD, CHRNA3, CHST7, CHURC1, CIAPIN1, CIBAR1, CIDEA, CISD3, CIT, CKLF, CKS1B, CKS2, CLBA1, CLCN6,
CLIP4, CLNS1A, CLPP, CLSTN2, CLU, CLVS1, CLVS2, CMBL, CMC1, CMC2, CMPK1, CNIH1, CNOT7, CNTNAP2, COA3, COA8, COMMD4, COMMD9, COPE, COPS7A, COQ3, COQ7, COTL1, COX14, COX16,
CPNE6, CPNE8, CPTP, CRIP2, CRLS1, CRTAC1, CRTAP, CSK, CSNK1D, CST6, CT55, CTHRC1, CTNNBIP1, CUTA, CXCL5, CXCL6, CXXC1, CYB561, CYB561D2, CYB5D2, CYB5R1, CYB5R3, CYB5R4, CYCS, CYSTM1,
DAP, DCAF5, DCAF7, DCLK1, DCTN5, DCTN6, DCUN1D5, DDT, DDTL, DEFB136, DEGS1, DEXI, DFFA, DGCR2, DHCR24, DHPS, DHX58, DIPK1A, DISP2, DKK3, DLEU7, DLL3, DLST, DMAC1, DMP1,
DNAAF2, DNAH2, DNAJA4, DNAJC15, DNAJC19, DNAJC30, DOLK, DPAGT1, DPH3, DPH3P1, DPY30, DTD1, DTYMK, DUSP14, DUSP19, DYNLL2, DYNLT2, DYNLT2B, DYNLT3, E2F1, E2F6, ECEL1, EDF1, EDN2, EEF1AKMT1,
EEF1D, EFCAB15P, EGFL7, EIF1AD, EIF1AX, EIF1AY, EIF2AK1, EIF2D, EIF4EBP1, ELF5, ELOB, ELOC, ELOVL4, EMB, EMC6, EMC7, EMC9, EME2, ENDOD1, ENOX2, ENY2, ERGIC1, ERO1A, ESD, ESYT1,
ETNK2, EXOG, EXOSC4, EXOSC5, FAAP20, FABP3, FAM156A, FAM156B, FAM162A, FAM177A1, FAM229B, FAM43B, FAM89B, FANCE, FBXL15, FBXL21P, FBXO27, FBXO31, FBXO9, FBXW2, FBXW8, FGF1, FGF11, FILIP1, FKBP1A,
FKBP1B, FKBP1C, FKBP7, FKBPL, FLAD1, FLOT1, FLVCR1, FNDC4, FSTL1, FUCA2, FUNDC2, FXYD2, FXYD7, G0S2, GABARAPL1, GABARAPL3, GABRA2, GALE, GALNT9, GATAD1, GATD1, GEMIN6, GET4, GFRA1, GFUS,
GLIPR1, GLO1, GLRX, GLRX3, GLYAT, GMCL1, GMCL2, GMPR, GNA14, GNG4, GNMT, GOLPH3, GOSR2, GPAA1, GPC1, GPR137B, GPR149, GPR3, GPX1, GRIN3B, GRINA, GTF2E2, GYG1, H1-10, H2AC4,
H2AC8, H2AJ, H4C1, H4C11, H4C12, H4C13, H4C14, H4C15, H4C16, H4C2, H4C3, H4C4, H4C5, H4C6, H4C8, H4C9, HABP4, HACD3, HAUS2, HAX1, HBS1L, HEBP2, HECW1, HGSNAT, HIF1AN,
HIGD1A, HIKESHI, HINT3, HLA-DMA, HMBOX1, HMBS, HPN, HRAS, HSBP1, HSBP1L1, HSD17B2, HSPA12A, HSPB1, HSPB6, HSPB8, HTATIP2, HTR1F, HTR3A, HTRA1, HYAL2, HYI, IDNK, IER3, IFI27, IFI27L1,
IFI27L2, IFITM10, IGSF21, IL10RB, IL7, IMPDH1, INIP, INSIG2, INSL6, IRAG1, IRX3, ISCU, ISL1, ISL2, ISOC1, ISY1, ISY1-RAB43, ITGA3, ITGB1, ITGB3BP, ITGB5, ITM2A, JAG2, JAKMIP1, JPT1,
JUN, KAZALD1, KCNAB1, KCNG4, KCNIP4, KCNJ14, KCNK12, KCNK3, KCNMB4, KCNQ2, KCTD15, KCTD17, KIF22, KLC2, KLHL12, KLHL21, KNOP1, KNTC1, KRABD5, KRTAP17-1, L3HYPDH, LAMA3, LAMTOR4, LAPTM4B, LAYN,
LCN2, LCP1, LDOC1, LEPROTL1, LGALS1, LGALS8, LGMN, LHFPL5, LHX4, LMF1, LNX1, LPCAT4, LRFN1, LRRC73, LRRTM3, LRRTM4, LSM11, LSM12, LSM2, LSM4, LSM5, LTBR, LTO1, LURAP1L, LXN,
LYSMD4, M6PR, MAFF, MALSU1, MAP1LC3B, MAP1LC3B2, MAPK12, MAPK3, MARCHF11, MARCHF5, MBD1, MCTS1, MDP1, MEA1, MED10, MED29, MED31, MED8, MED9, MEDAG, MEST, METTL1, METTL27, MFAP3L, MFSD1,
MGST3, MICOS13, MIDN, MIEN1, MINDY3, MIR425, MLEC, MLLT11, MLX, MMP24, MMP9, MMS22L, MOB3A, MOB4, MORN2, MORN5, MPC2, MPDU1, MPND, MPZL3, MRPL10, MRPL11, MRPL15, MRPL2, MRPL28,
MRPL33, MRPL35, MRPL36, MRPL37, MRPL38, MRPL43, MRPL44, MRPL49, MRPL52, MRPL54, MRPS10, MRPS12, MRPS14, MRPS16, MRPS18C, MRPS2, MRPS21, MRPS28, MRPS33, MRPS34, MSRB2, MTAP, MTCL1, MTFR1L, MTHFSD,
MTMR9, MVB12A, MXRA7, MYADML2, MYBPC2, MYCBP, MYL2, MYL4, MYOM1, MYPN, NAA20, NAA38, NAB1, NABP1, NANOS1, NAP1L1, NAPG, NBDY, NCBP2AS2, NCEH1, NCS1, NDUFA11, NDUFA2, NDUFA7, NDUFAF2,
NDUFAF3, NDUFAF6, NDUFB11, NDUFB2, NDUFB4, NDUFB7, NDUFB8, NDUFC1, NDUFS4, NDUFS5, NDUFS8, NECAB3, NECTIN4, NEDD8, NEK6, NEK7, NELL1, NFKBIE, NFS1, NHEJ1, NHP2, NINJ1, NIPA2, NKIRAS1, NKX6-1,
NME1-NME2, NME2, NME2P1, NOL3, NOP10, NPDC1, NPR3, NQO2, NR1H3, NRG1, NRIP3, NRP1, NRP2, NSUN4, NSUN5, NSUN5P2, NTAQ1, NTPCR, NUBP2, NUDT22, NUP50, NUTF2, OAS1, OPN4, ORC4,
OST4, OSTC, OSTF1, OTUD3, P2RX3, P2RX6, P4HTM, PACRG, PAFAH1B3, PAGR1, PANX1, PAPOLA, PAPPA, PAQR9, PARP1, PARP3, PBDC1, PBLD, PCBP3, PCDHB4, PCMT1, PCP4L1, PCTP, PDCD5, PDGFB,
PDGFD, PDLIM7, PEDS1, PEDS1-UBE2V1, PEF1, PET100, PEX5L, PFDN4, PFKFB4, PGAP6, PGF, PGLS, PHF7, PHOX2B, PHTF2, PIGP, PIN1, PIP5K1B, PIP5KL1, PIRT, PLA2G3, PLBD2, PLCG2, PLEKHD1, PLEKHO1,
PLPP1, PLPP4, PLXDC1, PMEPA1, PMM1, PMP22, POLE4, POLR1D, POLR2H, POLR2K, POLR2L, POLR3G, POLR3K, POMGNT2, POMK, POMP, POP5, POPDC3, PPCS, PPFIA4, PPM1F, PPM1H, PPM1J, PPP1R11, PPP1R12B,
PPP1R12C, PPP2R2B, PPP3CB, PPT1, PRAF2, PRDX3, PRDX4, PRDX5, PRELID1, PRIMA1, PRKAG2, PRKCI, PRKCZ, PRMT6, PROCR, PRPH, PRR13, PRR15, PRRG2, PRSS12, PRSS36, PSEN2, PSMA7, PSMB1, PSMB6,
PSMD9, PSME2, PSMG3, PTGIS, PTRHD1, PWWP3B, QPCTL, RAB11A, RAB24, RAB39A, RAB3B, RAB3C, RAB3D, RAB4B, RAB6B, RABEP2, RABL3, RAD51D, RAF1, RAMP2, RARRES1, RASGRF1, RASL10A, RASSF3, RBIS,
RBX1, RCAN1, REC114, REEP1, REEP2, REEP5, REM2, RERG, RET, REX1BD, RFESD, RFK, RGMB, RGN, RGS11, RGS4, RGS6, RHBDD2, RHOF, RHOV, RILP, RIMKLA, RIMS3, RMC1, RNASEH2B,
RNASEH2C, RNASEK, RNF103-CHMP3, RNF141, RNF157, RNF19A, RPL22, RPL36A, RPL36AL, RPP14, RPRML, RPS27L, RRP7A, RRP7BP, RSPO2, RTBDN, RTCA, RTN3, RUFY3, RWDD1, RWDD3, S100A10, SAC3D1, SAP18, SAPCD1,
SAR1A, SARM1, SAXO2, SAYSD1, SCAMP1, SCUBE1, SCX, SDHAF3, SDHAF4, SDHC, SDHD, SEC14L1, SEC61A2, SEH1L, SEL1L3, SELENOM, SEM1, SEMA3C, SEPTIN9, SERINC2, SERINC3, SERINC4, SERPINA3, SERPINB6, SESN3,
SGPP1, SH3BGR, SH3BGRL3, SH3GLB2, SHARPIN, SHC1, SHH, SHISA7, SIAE, SIGMAR1, SILC1, SKAP1, SLC10A4, SLC18A1, SLC18A3, SLC19A1, SLC20A1, SLC25A1, SLC25A19, SLC25A30, SLC25A33, SLC25A38, SLC27A4, SLC29A4, SLC2A6,
SLC35A1, SLC35B2, SLC35D3, SLC35F2, SLC35F3, SLC35F6, SLC35H1, SLC39A11, SLC41A3, SLC45A4, SLC52A1, SLC52A2, SLC5A7, SLC61A1, SLC7A1, SLC9A8, SLC9A9, SLCO4A1, SLIRP, SMAD1, SMARCAD1, SMDT1, SMIM12, SMIM20, SMIM29,
SMIM8, SMS, SNCG, SNHG10, SNRPB2, SNRPF, SNRPN, SNTG1, SNURF, SNX10, SNX12, SPA17, SPP2, SPPL3, SPRING1, SPRN, SPRY3, SPRYD4, SPSB2, SRD5A3, SRGAP2, SRP14, SRP9, SRXN1, SSR4,
SSX2IP, STARD3NL, STBD1, STK32A, STMN2, STMP1, STUB1, STX18, SULT2B1, SULT4A1, SUMF1, SUMF2, SURF2, SURF4, SUSD2, SVOP, SYN2, SYNC, SYNDIG1, SYS1, SYT2, TAF10, TAPT1, TASP1, TBC1D1,
TBCA, TBX2, TBX20, TCEA2, TCEA3, TCF19, TCTA, TCTN2, TDRP, TEN1, TESC, TEX261, TEX264, THNSL2, THYN1, TIGAR, TIMCC, TIMM10B, TIMM13, TIMM17A, TIMM22, TIMM8A, TIMM8B, TINF2, TLCD3B,
TM2D1, TM2D2, TM2D3, TM6SF1, TMED4, TMEFF2, TMEM108, TMEM132E, TMEM143, TMEM147, TMEM14A, TMEM14B, TMEM14C, TMEM14DP, TMEM14EP, TMEM167A, TMEM177, TMEM179, TMEM181, TMEM183A, TMEM183BP, TMEM192, TMEM196, TMEM202, TMEM203,
TMEM205, TMEM208, TMEM223, TMEM248, TMEM42, TMEM60, TMEM74, TMOD1, TMSB15A, TNFRSF12A, TNFRSF13C, TNFRSF1A, TNFSF12, TNFSF12-TNFSF13, TNFSF13, TNFSF13B, TNIP1, TOMM40L, TOMM7, TP53RK, TPGS2, TPM1, TPMT, TPPP3, TPRG1,
TRABD, TRADD, TRAPPC1, TRHR, TRIAP1, TRIM16, TRIM16L, TRIM62, TRMT112, TRPT1, TRPV2, TSACC, TSC22D3, TSLIG1, TSPAN13, TSPAN17, TSPAN18, TSPAN33, TSPO, TSR3, TSTD3P, TTC39A, TTL, TTLL1, TTLL12,
TTPAL, TUBA8, TUBB3, TUBB6, TUSC2, TVP23A, TXN, TXN2, TXNDC17, TXNRD1, TXNRD2, UBE2B, UBE2E2, UBE2G2, UBE2J1, UBE2W, UBL4A, UBL5, UCK2, UFC1, UFSP1, UFSP2, UGCG, UHMK1, UPK2,
UQCR10, UQCRB, UQCRH, UQCRHL, UQCRQ, USP50, UTS2, UXT, VASH1, VASP, VAV2, VDR, VGLL3, VIPR2, VPS25, VPS51, VPS53, VSIG8, VSTM5, WDR18, WDR25, WDR73, WFS1, WNK4, WNT9A,
WTAP, XKR8, YIF1A, YIPF4, YKT6, ZDHHC12, ZDHHC2, ZDHHC4, ZFAND3, ZNF136, ZNF235, ZNF333, ZNF394, ZNF444, ZNF655, ZNHIT1, ZNRD2, ZSWIM7, ZWINT
